Organism: Homo sapiens
Source: Harmonizome dataset LINCS L1000 CMAP Signatures of Differentially Expressed Genes for Small Molecules
Set type: small molecule perturbation
Association: gene-small molecule associations by differential expression of gene following small molecule perturbation
Measurement: gene expression by L1000 assay

Increased expression (144):
BNIP3L, ETV1, VAT1, HMGCS1, MYC, FOLR1, MICAL2, HSPA13, CD55, ANK2, RNF167, KDM3A, ZNF91, SCG5, SLC2A3, SFXN3, DDIT3, FDFT1, CXCL2, LDLR, GRB10, GADD45A, SERINC3, CDK7, GCH1,
ATF3, SULT1C2, FHL2, H1-0, SCD, LARP6, CTH, HMGCR, IGHA1, DHCR7, SCGB2A2, SLC7A7, ITM2A, YARS1, IDI1, SLC25A36, SOBP, ZNF277, SPRED2, BTG2, NPC1, MSMO1, PSPH, ALB, RAB29,
CCNB1IP1, GARS1, OSBPL10, ZFP36L1, SLC2A6, RRAS2, OPTN, CBLB, HBP1, MAFF, FOXN3, BTG1, NUPR1, EPS8, CCNI, MT1F, WIPI1, DUSP6, MTMR11, MT1HL1, TSC22D1, TSC22D3, 1060P11.3, MT1X, BHLHE40,
FBXL12, INSIG1, RRAGC, SCGB1D2, SAT1, CYP51A1, CHIC2, DNAJB9, LGALS8, DDIT4, PPP1R15A, KLF4, SFRP1, TIPARP, TXNIP, CDKN1C, NEU1, PSAP, GATA6, PAM, DDX10, TNFAIP3, ASNS, GLS, NDRG1,
YPEL5, MAP1LC3B, NFIL3, SQLE, HMOX1, IGFBP2, SCNN1A, SERPINE2, CCNG2, CARS1, GFPT1, AARS1, G0S2, VEGFA, ATXN1, PCK2, SARS1, PHGDH, HERPUD1, TFF1, UPP1, KLHL24, SDC4, RPS5, LPIN1,
FOXO4, S100P, TCF7L2, FADS1, MBNL2, CRISPLD2, GSTA1, TFPI, TES, DUSP5, NR4A2, MAN1A1, HECA, PCSK5, PTGS2, TRIP6, TRIB3, MXI1, ATF4

Decreased expression (59):
- ACTA2 (actin alpha 2, smooth muscle)
- ADGRA3 (adhesion G protein-coupled receptor A3)
- ALDH5A1 (aldehyde dehydrogenase 5 family member A1)
- B3GNT1
- BAG2 (BAG cochaperone 2)
- BCLAF1 (BCL2 associated transcription factor 1)
- CCL2 (C-C motif chemokine ligand 2)
- CDC25A (cell division cycle 25A)
- CXCL9 (C-X-C motif chemokine ligand 9)
- DKK1 (dickkopf Wnt signaling pathway inhibitor 1)
- FASTKD5 (FASTK mitochondrial RNA regulator 5)
- FEN1 (flap structure-specific endonuclease 1)
- FERMT1 (FERM domain containing kindlin 1)
- FHL1 (four and a half LIM domains 1)
- G3BP1 (G3BP stress granule assembly factor 1)
- GFOD3P (Gfo/Idh/MocA-like oxidoreductase domain containing 3, pseudogene)
- GJA1 (gap junction protein alpha 1)
- GPX2 (glutathione peroxidase 2)
- GTPBP4 (GTP binding protein 4)
- GUCY1A1 (guanylate cyclase 1 soluble subunit alpha 1)
- HCLS1 (hematopoietic cell-specific Lyn substrate 1)
- HLA-DQA1 (major histocompatibility complex, class II, DQ alpha 1)
- HOXA10 (homeobox A10)
- ID1 (inhibitor of DNA binding 1)
- ID2 (inhibitor of DNA binding 2)
- IGFBP3 (insulin like growth factor binding protein 3)
- LCN2 (lipocalin 2)
- LMNB1 (lamin B1)
- LYZ (lysozyme)
- MAT2A (methionine adenosyltransferase 2A)
- NETO2 (neuropilin and tolloid like 2)
- NME4 (NME/NM23 nucleoside diphosphate kinase 4)
- PI3 (peptidase inhibitor 3)
- PLK1 (polo like kinase 1)
- PON2 (paraoxonase 2)
- PTPRC (protein tyrosine phosphatase receptor type C)
- RBM12 (RNA binding motif protein 12)
- RPP40 (ribonuclease P/MRP subunit p40)
- RRS1 (regulator of ribosome synthesis 1)
- S100A8 (S100 calcium binding protein A8)
- S100A9 (S100 calcium binding protein A9)
- SERPINF1 (serpin family F member 1)
- SFPQ (splicing factor proline and glutamine rich)
- SHQ1 (SHQ1, H/ACA ribonucleoprotein assembly factor)
- SLPI (secretory leukocyte peptidase inhibitor)
- SNRNP25 (small nuclear ribonucleoprotein U11/U12 subunit 25)
- SORD (sorbitol dehydrogenase)
- SRSF3 (serine and arginine rich splicing factor 3)
- STEAP1 (STEAP family member 1)
- SUMO3 (small ubiquitin like modifier 3)
- SYNCRIP (synaptotagmin binding cytoplasmic RNA interacting protein)
- TCTA (T cell leukemia translocation altered)
- THBS1 (thrombospondin 1)
- TMEM168 (transmembrane protein 168)
- TSPAN13 (tetraspanin 13)
- UBE2G2 (ubiquitin conjugating enzyme E2 G2)
- UMPS (uridine monophosphate synthetase)
- UNG (uracil DNA glycosylase)
- ZBTB20 (zinc finger and BTB domain containing 20)

Set: BRD-A19633847_PERHEXILINE MALEATE_A549_6.0_h_10.0_um
